Gene set: GSE94849 6 V 4 PINOMETOSTAT HUMAN
Species: Homo sapiens
Database: Enrichr library RummaGEO DrugPerturbations 2025
Study: GSE94849
Set type: genes differentially expressed after treatment with a drug or compound
Resource: https://rummageo.com/

Up-regulated or higher (1081):
MACROD2, MZB1, RNF125, MOB3C, HACD4, FBXW7, SLC44A2, SEMA4D, RCBTB1, NDRG4, STYK1, RBM5, ID3, CDK17, AEBP1, ITFG2, LCK, DUSP16, ZSCAN2, CENPL, ZFP82, SLC6A3, PARP1, RASAL1, SETX,
EGR3, MAP2K6, ZNF418, EZR, GEN1, MYO18A, MAPKBP1, FANCD2, UGCG, EMG1, ZNF559, HERC6, FAM3C, ORMDL3, ASPM, PGGHG, PRKCQ, H2BC3, ZNF880, ZNF831, GRIK3, MYO10, CBX2, ZNF607, DPH5,
ZNF738, PCDHGA6, PSIP1, IRAG2, IRAK4, SCML4, SNRPN, PCMTD2, CENPH, TTC28, GPR174, ZNF717, HLA-DOA, PDLIM1, HLA-DOB, YPEL1, SINHCAF, GDF11, C3orf52, ASXL1, NPAT, DGKE, HOXA5, CD59, CCDC136,
PMAIP1, CHURC1, RNASEH2B, MASTL, FCRL1, WLS, TOP2B, CHML, DNA2, RBMX2, RNFT2, BANK1, ELAPOR2, PCF11, AFF3, FUT8, SECISBP2, CFAP73, LTK, PSD3, KCNN3, TTF1, CARNMT1, CNRIP1, SDK2,
CD7, TCL1A, MDGA1, BEND4, LTB, CLEC4A, ZMYND8, MOXD1, ADAM23, PHC1, APOBEC3H, GLDC, DDX47, QRSL1, MAFF, CCM2, KLHL9, CD3E, TSC22D3, CHRNB1, C9orf85, SYVN1, ZDBF2, CD79B, CNKSR3,
SNTB2, RGS12, UHRF2, ZSCAN16, IRF1, MBNL3, RHOH, TRPT1, ARHGEF12, ALDOC, FPGS, CHD1L, HLA-DQA1, BAG2, KNTC1, RNF144A, FAM81A, CD19, LPAR5, PDE6G, HAUS8, FYCO1, SMLR1, C4orf54, ATG12,
PLEKHO1, PARP9, EXOSC3, GABRR3, PMS1, MYBPC2, NRG3, NOP2, RASGRP1, KMT2E, TRIB2, CSMD1, ZNF253, NBPF20, BTG2, PTK2, MARCHF7, ZNF441, BTN2A1, FAM76B, BUB3, PKIA, RFESD, GSDME, UBXN10,
PTPN14, PCDHGC3, C9orf72, DCK, BLK, UIMC1, PCDHGB2, CD69, IL2RG, ARL11, MALT1, ST6GALNAC6, GAS1, MSMP, RABGGTB, ATG4C, BIN1, ZNF273, ESPL1, STS, CDHR3, GPRIN1, BRAF, IFNK, GLI3,
TRIM37, RGS3, BTG3, AASS, FAM111B, HMCES, FSD1L, CENPC, WASF1, RPS16, SOCS4, ZNF256, LRRC28, TMSB10, SEC22C, ZBTB1, ARPP21, VIM, POT1, KCNA6, ST6GALNAC4, CARHSP1, LOC102724560, RYBP, FBXL15,
ZNF346, CD38, BTN2A2, TRIM68, MSH6, TSC22D1, TSPAN13, MTUS2, ZNF227, DRC10, VPS13A, ZNF431, ZNF43, ZNF212, TERT, IPMK, ATP8A1, RGMB, ABHD17B, CEP57, EEF1B2, RBBP8, SMAD4, HLA-DRB3, BCAT1,
SYT1, SPRY1, HHIP, TRIM47, KRI1, FANCI, CDKN2D, ZNF724, PAN3, UMODL1, AFAP1L2, ABI3, MED17, ORAI3, PSMG2, H4C15, GABARAPL1, JAML, RAG2, NHSL1, TRIM38, THAP5, NR1D2, KLHDC2, KNL1,
SYNJ2BP, ADPRM, PMS2, IKZF3, TMEM131L, NEK8, RPL22L1, ZNF75A, GNE, TSPAN8, OGA, PTAR1, DRAXIN, METTL2B, OAS3, GRAMD1C, DAAM1, PTPRR, ZNF569, CEP135, EGR1, ZNF84, SHQ1, RHOBTB3, CHD6,
SSBP2, CD72, N4BP2, FCHSD2, RAB30, RHEBL1, RSPRY1, RACGAP1, LMO7, PENK, CCNG2, ZNF791, TNFRSF13C, ABRAXAS1, ING4, TMEM64, PPCDC, ZNF395, NCAPG2, ARAP2, ZEB1, PBXIP1, FLT3, FGD5, ENAM,
ZNF486, CREBRF, PIK3R3, HERC5, SLC18B1, H2BW2, ZNF101, ATP6V0E2, SMARCB1, CD1E, YBEY, FAABTP, ADAM19, CRIM1, NRIP1, MMAB, JUN, KIF3A, RUNX2, JAK3, RPSA2, PRKCH, MCOLN2, BCAS4, HMX2,
LHFPL1, NMUR1, MICAL3, TCF12, TAPT1, LCN8, SNX22, AKTIP, ZRANB2, IFT70A, CRTAC1, ITGB3BP, KCNJ2, SLC37A3, ZNF33B, CLEC2D, IFIT5, DYNC2I1, JCHAIN, ZNF701, ZCCHC7, HRK, MPZL1, UGT3A2, RNF38,
ABAT, STAMBPL1, ZNF669, IL7R, GINS2, ITPRIPL1, LRRC14B, KDM4C, ZNF549, CLMB, PRKD2, EPS8L2, APPL2, ELOF1, MND1, TIAM1, ANO1, FBXL3, SMYD2, ZNF267, MAP3K1, TOE1, TMEM135, PER3, RIPOR2,
CCDC77, ARHGAP5, DERL3, TRIM22, LOC102723407, SGK1, PHF11, CDC7, SPOCK2, SLC9A7, GARRE1, SERPINI1, TTC39C, PMP22, KLRC4-KLRK1, EBF1, DIRAS1, VPREB3, APOLD1, ZCCHC18, AUTS2, PHLPP1, CPEB2, SPRED1, TTC9,
ZNF548, HIF1A, ZBTB5, SLC6A20, CCDC141, SHFL, ZC3H12C, BCAR3, SMG6, CENPI, LRRC34, GPR18, SLAIN1, TMEM14A, SMARCA2, EDRF1, XPNPEP2, SNAPC1, CCND3, F2RL3, SCN3A, PIK3AP1, TOX, EIF3F, AURKB,
CD24, BMP3, ST8SIA5, SLC7A3, KHDRBS2, FRMD4B, FMR1, ATRNL1, TNFRSF14, TRIP6, RNF138, TCTN1, KLRK1, NUMA1, FCRLA, SLF1, MS4A1, CEMIP2, TRPM1, HYLS1, DOK7, DGAT2L6, PAX5, MMP11, NECTIN1,
SENP6, STOX1, SUPT3H, CEP78, DEGS2, L3MBTL4, KIF24, RPAIN, PAXIP1, NDUFA5, ZFP37, COQ10A, HTR3A, PLEKHG1, NAA40, ADAMTS6, IRF4, WIPF1, CRTC3, ZNF92, RNF149, ANKRD10, CHPT1, CLSTN3, ATF3,
C12orf75, ZBTB18, TCF7, MGAT4A, MCUB, TXNDC16, CRYBG3, TGFBR2, ZNF329, PCDHA6, ZNF600, MPP3, ICAM2, CCN2, TMCC3, PDE4DIP, ZNF44, GPR19, KLHL14, SMIM24, PRAF2, TSPAN33, ZDHHC14, TTC3, TTC21A,
FAM110C, PRL, ATM, MACC1, RIOX2, TPP2, CMTM8, ZNF429, ABTB3, PSMB9, CCDC171, DDHD1, CDKN1B, HHEX, MTPN, CLEC17A, HNRNPDL, PLCH1, AKAP12, CARD11, PI16, ZNF493, PLCB4, IP6K2, TRIM69,
ZSCAN12, PRKCE, PAIP2B, DNAJC2, ZNF626, CDKN2A, TMSB15C, TSTD1, BLNK, HIVEP2, MGAT5B, SLC39A8, DTX4, MGMT, RABIF, UBTF, CASP3, ZNF714, CEP295, LUC7L2, KCNH8, TRIM6-TRIM34, TPD52, ISCA1, RIMKLB,
PIK3C2B, C12orf57, THAP9, RFX5, PCDH10, CYS1, ZHX2, CHST15, UTS2, EZH2, BRD10, PCDHGA7, SLC25A42, LIG4, DCLRE1C, NLRP1, THSD1, CREB3L4, MLPH, RASSF3, ABCD2, IFNLR1, USP53, PARP14, ZNF550,
FAIM, STX2, NECAP1, WDR19, EPB41L2, PRDM2, CDK9, ZNF117, ING3, CEP152, NIBAN3, CDH17, ZNF320, GPR65, CCR9, SNURF, FKBP15, SPIB, PHIP, CCRL2, TAF9B, HIP1R, ZFP28, GRK3, PUM3,
HDAC9, HAUS6, HMGN4, IL12RB2, ZNF254, ERGIC1, CYFIP2, DCAF16, DDX5, POU2AF1, DLX2, SMAP1, SAMD4A, SAV1, NT5E, DUSP2, STK38, TNFRSF11A, CCL28, RAB9B, SRPK2, SLFN5, ZNF708, HLA-DQB2, DOCK10,
GIT2, PIBF1, ZNF721, SRSF3, DTD1, CCL25, ZNF141, FNDC3A, TCF7L1, RFTN1, BTN3A3, E2F2, HP1BP3, APOL3, C11orf87, KLF9, GCSAM, GMNN, OTUD1, SPTBN2, CA5B, ZNF417, ZNF568, SNCB, H3C7,
SENP7, PDE4D, METTL22, SEPTIN9, ETAA1, MSL3B, OAS2, RORA, ANXA2R, FBXO21, SIDT1, USP6NL, NCOR2, FOXM1, TCF7L2, MYBL1, CGNL1, SLC25A53, GNAZ, TMEM107, LRFN2, CD22, SERINC5, IFITM1, CPXM1,
HMHB1, PDRG1, RAPGEF5, MEGF11, IFI16, TLR7, PALD1, PTPRD, MYO7B, JAM2, PIK3IP1, FBN1, MYH10, STIL, RTKN, ZNF625, PRMT3, HAPSTR1, TCAF1, PLAA, KIAA0040, S1PR2, TMEM62, EFNA4, RBM6,
TP53, ARID5B, CACFD1, UTRN, CCNB1IP1, ZNF678, RHOBTB1, TNFRSF17, PFKM, STIM2, TRAF3IP2, ZNF671, EIF2AK3, FBXL4, NYNRIN, ANKLE2, IGLL5, RECQL, TLE1, DSTN, KCNQ2, AKAP7, SHANK1, ARHGAP42, DGKH,
ARL3, GUCY1A1, LRRC23, MOB3B, SMIM14, WDR74, ZNF90, OR2A1, ZNF680, ITGA9, IRS1, NGLY1, ZNF266, DYRK2, SP140L, TRARG1, KLHL27, PHF14, NEIL1, MARCKSL1, GAL3ST4, TNFSF8, FERRY3, ZNF384, RAD51AP1,
FLT1, PNISR, CDK2, SPAG16, NOG, CD2AP, RAMP1, DNAJC24, BRIP1, IRAK1BP1, FCRL4, SLC41A2, DZIP3, DPF3, TRMT61B, ZNF114, LAMP5, SLAMF6, PAWR, GALNT8, ZNF85, STK17B, ZNF226, ZNF347, CIPC,
TMEM220, C9orf40, SRSF10, HID1, DUSP12, ZNF681, TBC1D26, DDAH2, CAAP1, BCL7A, CD40, ERBIN, LIPC, R3HCC1L, APOBEC3D, MPHOSPH9, ZNF506, IQCB1, CD48, STRBP, C14orf132, RAG1, CDCA7, SAMTOR, POLH,
ZNF432, TMEM117, ARGLU1, TRAK2, LGR5, ZNF439, RCSD1, PPP3CC, MTAP, MPEG1, APOBEC3F, RIC1, RGS2, TBC1D10C, CD9, LPIN1, H2BC26, PARP15, CD79A, SNX5, JAKMIP1, TSPYL2, PALS2, FBXL5, BRD8,
NUB1, TRAF5, INSIG1, LTA, MAN1A1, ZNF682, TMEM263, RAB23, EPC1, ZNF277, ZNF608, ARL14EP, UTS2R, BRINP2, LGALS3BP, DENND5A, RNF122, MOGAT3, NLGN4X, EZH1, EGR2, MTMR10, AMOT, MSI2, IMPA1,
MAGOHB, PIP5K1B, ZNF443, ENPP7, IDNK, TLR1, WWC3, ENPP1, IMMP2L, SLC9B2, SLC43A1, YEATS4, IFFO1, JAK1, WASL, CAMK2D, PPARA, STMN1, GBP1, TMEM243, TRNAU1AP, BKGD, NELL2, DENND5B, GRM4,
FOCAD, DENND6B, RASGEF1B, CBLL1, TNFRSF13B, ISG20, MKRN1, KCNK10, MEF2A, VPS26C, BARD1, TES, LDLRAP1, TTC24, SHOC2, ZFP14, GPM6A, ZNF800, PPM1K, ZBTB24, PRR29, CAMSAP2, GRAP, OR2A7, MAP3K14,
ZNF718, APBB1IP, TIA1, COL19A1, SNX9, LARGE1, HBB, ZNF611, RPS6, ZNF136, RUBCNL, CARMIL2, MFAP3L, PPP1R15A, SOX4, FOXO1, P2RY10, ZNF134, VAV3, SNX25, ZNF107, SEPTIN6, KMO, CTC1, ZNF430,
LEF1, SLC9C1, ARL4C, ELL3, KLF6, HOXA10, IFITM2, SLC4A7, ZNF398, INPP5F, CENPF, PPP1R16B, HLA-DMB, DIPK1A, HLA-DMA, VPREB1, QPRT, PNPLA8, PCED1B, PTCH2, PHLDB2, SEPTIN1, KCNMB4, KATNAL1, SPATA9,
IRF2, MEIS1, UVRAG, GLYATL1, GPR150, PRAG1, GALNT14, MECOM, SPNS1, DYRK3, SERPINF1, HBP1, RRM2, ZNF737, OSBPL3, DSN1, MYO18B, N4BP3, STON1, ZNF761, USP18, ZNF836, SASH3, FAM111A, BTN3A2,
PGM2L1, RNF144B, GINS3, E2F1, TLR10, TUNAR, ZNF529, CAMK1D, C1GALT1, EVC2, SCLT1, ZNF573, ZFP36L1, NPPC, ZC4H2, GNG7, SESTD1, LGALS12, CUX2, ZC3HC1, HPS4, ZNF528, BCL6, EIPR1, PCDH9,
MTCL1, ABCB4, ADGRD1, CHRNA5, CSPG4, KCTD7, KIF27, CCDC69, IL9R, CHI3L2, KAT2B, TOP6BL, USP43, TNPO2, SLC25A29, HJURP, IKZF2, ZSCAN18, IFIT3, SLAMF1, IFITM10, TAPBPL, HDIP1, ASAP2, FAM167A,
HSD17B7, EFNA3, MTOR, BACH2, SPAG6, PLXNC1, PKDCC, PMPCB, PLCXD2, BAZ2B, ZNF551, ZNF570, ARHGEF7, ZNF675, ZNF91, MMP12, CRMP1, DGKA, CENPN, LIX1L, LY9, SMIM29, HHAT, IFIT2, CREBL2,
EFNB2, LRRC45, UPF3A, TLR3, CEP104, CDCA3

Down-regulated or lower (1586):
AAK1, ABCA2, ABCB11, ABCC6, ABCD1, ABHD17C, ABHD2, ABLIM3, ABTB2, ACACB, ACAD9, ACCS, ACD, ACE, ACER3, ACKR3, ACOD1, ACP3, ACP6, ACSS2, ACTA2, ACVR1B, ADA2, ADAD2, ADAM15,
ADAM28, ADAM9, ADAMTS3, ADAMTSL4, ADAP1, ADAP2, ADCY1, ADCY2, ADCY6, ADCY7, ADCY8, ADCY9, ADGRA2, ADGRA3, ADGRE1, ADGRE3, ADGRG3, ADGRG5, ADGRL1, ADGRL2, ADORA1, ADORA2B, ADPRH, ADPRHL1, ADRA2C,
ADRB1, AFDN, AFF2, AGK, AGO2, AGPAT3, AHNAK, AHNAK2, AIG1, AK4, AKAP10, AKR1E2, AKT3, ALDH1L2, ALDH3A1, ALDH3A2, ALDH3B1, ALKBH3, ALOX5, ALOX5AP, ALS2, AMPD3, ANGPT1, ANKH, ANKRD22,
ANKRD33B, ANKRD34B, ANKRD42, ANKRD44, ANKRD55, ANKRD6, ANKS6, ANO10, ANO5, ANOS1, ANPEP, ANTXR2, ANXA10, ANXA3, ANXA8L1, AOAH, AP1S3, AP3B2, AP5B1, APAF1, APBA2, APBB1, APLNR, APLP2, APOBR,
APOC1, APOOL, APP, ARAP3, ARHGAP1, ARHGAP10, ARHGAP12, ARHGAP26, ARHGAP31, ARHGAP32, ARHGEF10, ARHGEF10L, ARHGEF11, ARHGEF40, ARID3A, ARID3B, ARK2C, ARL4A, ARMCX5-GPRASP2, ARMH1, ARRB1, ARRDC3, ART3, ASAH2B, ASAP1,
ASB1, ASCL2, ASGR2, ASIC2, ASPNAT, ASRGL1, ATF7, ATF7IP2, ATG7, ATIC, ATN1, ATP10A, ATP13A3, ATP2B4, ATP6V0A1, ATP6V1B2, ATP7B, ATP8B4, ATPSCKMT, ATXN1, AVL9, AZU1, B3GALNT1, B3GNT5, B3GNT8,
B4GALNT1, B4GALT5, B9D1, BAG3, BAIAP2, BAIAP2L1, BAMBI, BARX1, BASP1, BCAR1, BCORL1, BDH1, BDKRB2, BEND7, BEX3, BHLHE40, BIN2, BIVM, BLVRA, BMERB1, BMP8B, BMX, BPI, BRD3, BRPF3,
BRSK2, BSPRY, C11orf21, C19orf38, C1D, C1orf162, C1orf226, C1orf54, C1RL, C3, C3orf80, C4BPA, C5AR1, C5orf63, C8B, CA2, CACNA2D3, CACNA2D4, CADM1, CALN1, CAMK1, CAMKK1, CAMKV, CAMSAP3, CAMTA2,
CAPN2, CARD10, CARD6, CASS4, CASTOR2, CAVIN3, CBFA2T3, CCDC112, CCDC125, CCDC149, CCDC169, CCDC169-SOHLH2, CCKBR, CCL2, CCL5, CCN4, CCND1, CCNK, CCNYL1, CCPG1, CCR1, CD109, CD163, CD163L1, CD177,
CD1D, CD226, CD244, CD276, CD300C, CD300H, CD300LB, CD300LF, CD302, CD33, CD36, CD44, CD46, CD68, CD82, CD93, CDC42BPB, CDC42EP4, CDCP1, CDHR1, CDK20, CDKL5, CDON, CDR2L, CEBPA,
CEBPE, CELSR1, CELSR3, CEMIP, CENPV, CEP170B, CEP72, CFAP263, CGREF1, CHEK2, CHI3L1, CHORDC1, CHRFAM7A, CHRNA6, CHST13, CISH, CITED4, CKAP4, CLCC1, CLDN1, CLDN12, CLDN23, CLDN9, CLEC12A, CLEC12B,
CLEC4D, CLEC5A, CLMN, CLN3, CLPB, CLSTN2, CLTCL1, CLU, CMBL, CMC1, CMIP, CMTM4, CNTLN, COL1A2, COL23A1, COL6A3, COL8A2, COQ2, CORO2A, COTL1, COX19, CPE, CPLANE1, CPM, CPPED1,
CR1, CRABP1, CRISPLD2, CROT, CRYL1, CSF1R, CSF2RA, CSF3R, CSGALNACT1, CSGALNACT2, CST3, CST7, CTBP2, CTDNEP1, CTDSPL, CTIF, CTNND1, CTPS2, CTSB, CTSH, CTSV, CX3CR1, CXCL1, CXCL10, CXCL11,
CXCL16, CXCL3, CXCL8, CXCR2, CXXC1, CYB561, CYB5R2, CYB5R3, CYBB, CYBRD1, CYFIP1, CYP1B1, CYP20A1, CYP2S1, CYP2U1, CYP7B1, CYSTM1, DACH1, DAPK1, DBNDD2, DCHS1, DDIT4L, DDX60L, DEFA4, DENND1A,
DENND3, DEPTOR, DESI2, DGAT2, DGKG, DGKK, DHRS3, DHRS9, DHX32, DHX34, DHX57, DISC1, DKK2, DKKL1, DLC1, DLG5, DLGAP1, DLGAP4, DLL1, DLX5, DMRT3, DMXL2, DNAAF9, DNAH14, DNAJA4,
DNAJC1, DNAJC30, DNAJC5, DNAJC6, DNER, DNM1, DNPEP, DOCK5, DOCK6, DOCK9, DOP1B, DPEP2, DPEP3, DRAM1, DRD5, DROSHA, DSG2, DSPP, DST, DTX2, DUOX2, DUSP19, DUSP3, DUSP7, DUSP9,
DYNC1I1, DYNLT5, DZIP1, DZIP1L, EBF4, EBI3, ECHDC3, ECM1, EDEM3, EDN1, EEF1A2, EEFSEC, EHBP1, EHD2, EHF, EHHADH, EIF3C, EIF5A2, ELANE, ELAVL4, EMILIN2, EML5, EMP2, EN2, ENO4,
ENPP4, ENTPD1, ENTPD6, ENTPD7, EP400, EPB41L3, EPB41L4B, EPHA1, EPHB2, EPHB3, EPHX2, EPN2, EPOR, EPPK1, ERFE, ERLIN1, ERLIN2, ERN1, ERRFI1, ETV1, EVI5, EXD2, EXOC6B, EXPH5, EXT1,
EXTL3, EYA2, F13A1, FA2H, FAH, FAM110B, FAM124A, FAM135B, FAM163A, FAM171A1, FAM174A, FAM20C, FAM241A, FAM25G, FAM90A11, FAR2, FAT1, FBLN1, FBN2, FBXL13, FBXL20, FBXO9, FCAMR, FCAR, FCER1G,
FCER2, FCGR1A, FCN1, FCSK, FER, FERMT1, FGD4, FGL2, FGR, FHDC1, FHIP1B, FHL2, FILIP1L, FJX1, FKBP14, FKBP1A, FLNB, FLVCR2, FN1, FNDC10, FNDC3B, FOSL2, FOXC1, FOXK1, FPR1,
FPR2, FRRS1, FRY, FSCN1, FTCDNL1, FTH1, FUCA2, FURIN, FUT4, FYB1, FZD1, FZD5, FZD6, FZD7, FZD9, G0S2, GABRA3, GABRA4, GADD45A, GALE, GALNS, GALP, GANC, GAREM1, GAS6,
GASK1B, GATA2, GATA6, GBP5, GCFC2, GCNT2, GDA, GFI1, GFOD1, GGT1, GGT7, GHRL, GIPC3, GJA1, GJB2, GJB3, GK5, GLB1L2, GLCE, GLI2, GLIPR2, GLIS3, GMDS, GNA15, GNPDA1,
GOLGA8J, GOLGA8K, GOLGA8M, GOLGA8Q, GOLGA8R, GOLGA8S, GOLM1, GPAT2, GPC3, GPC5, GPHN, GPR141, GPR158, GPR15LG, GPR162, GPR20, GPR34, GPR35, GPR84, GPR85, GPRC5C, GPSM1, GRAMD1B, GRB10, GRIN2D,
GRIP2, GRN, GSAP, GSE1, GTF2IRD1, GTF3C3, GTSF1, GUCY2F, GYG1, GYG2, H1-0, HAAO, HACD1, HAL, HCK, HCN4, HDAC4, HEATR6, HECTD2, HELB, HERC3, HEYL, HGSNAT, HHLA2, HIP1,
HIPK2, HIVEP1, HIVEP3, HLA-DRB4, HMSD, HNMT, HNRNPLL, HOMER1, HOMER2, HOMER3, HOOK3, HOXA13, HOXB13, HOXB4, HOXC4, HOXC6, HOXD13, HPCAL4, HRH2, HS3ST3B1, HSBP1L1, HSPA1A, HSPA4L, HSPB1, HSPG2,
HTR7, HYAL3, IFT122, IFT57, IFTAP, IGF1R, IGF2BP1, IGF2BP2, IGFBP4, IGSF3, IGSF6, IKBKB, IL10RA, IL12A, IL17RA, IL18, IL18R1, IL1B, IL1R1, IL1RAP, IL1RN, IL31RA, IL6R, IL6ST, INHBA,
INPP4B, INTS6L, IPCEF1, IQSEC1, IQSEC2, IRAK2, IRAK3, IRF5, IRS2, IRX3, ISYNA1, ITGA1, ITGA2, ITGA3, ITGA7, ITGAL, ITGAM, ITGAV, ITGAX, ITGB5, ITM2C, ITPRID2, ITPRIP, ITPRIPL2, ITSN1,
IVD, IVL, JAG1, JARID2, JCAD, JDP2, JHY, JMY, JPH1, KANK2, KATNAL2, KBTBD11, KCNAB1, KCNAB2, KCNC4, KCNE3, KCNF1, KCNIP1, KCNK13, KCNK5, KCNK6, KCNMA1, KCNN1, KCNN2, KCNN4,
KCNQ1, KCTD1, KCTD3, KDM2A, KDM6B, KIAA0930, KIAA1549, KIAA1671, KIAA1755, KIF20B, KIF21A, KIF26B, KIR2DL4, KIRREL1, KIRREL2, KIT, KITLG, KIZ, KL, KLF11, KLF3, KLF4, KLF5, KLF7, KLHL29,
KREMEN1, KRT18, KRT31, KRT81, KSR1, LAIR1, LAMB3, LANCL3, LAPTM4B, LARP4B, LCP2, LDHD, LDLRAD3, LGALS12, LGALS3, LGALS9C, LILRA1, LILRA2, LILRA6, LILRB2, LINC02798, LIPG, LLGL1, LLGL2, LMLN,
LMNA, LMO1, LMO2, LMTK1, LONRF3, LOXHD1, LOXL4, LPAR6, LPCAT2, LRATD2, LRG1, LRIT2, LRMDA, LRP12, LRP3, LRP5, LRP6, LRPAP1, LRRC25, LRRC3, LRRC75B, LRRK1, LRRK2, LRSAM1, LTB4R,
LTBP3, LTBR, LY6E, LYPD8, LYST, LYZ, MACIR, MAFB, MAFG, MAGI3, MAML3, MAMLD1, MAP10, MAP3K13, MAP3K21, MAP4K3, MAPK7, MAPKAPK3, MARCHF6, MARCKS, MARCO, MATK, MB21D2, MBOAT1, MBOAT7,
MCC, MCEMP1, MCTP1, MCTP2, MCU, MDFI, MEF2D, MEFV, MEIKIN, MEIOC, MEP1A, MERTK, MEST, MFAP4, MFSD1, MFSD2A, MGAM, MGAM2, MGLL, MGRN1, MGST1, MICAL2, MIMS2, MITF, MLH3,
MLLT3, MMP1, MMP10, MMP15, MMP2, MMP8, MOCS1, MORN4, MPO, MPP3, MPV17L, MPZ, MRAS, MRC2, MRPL33, MRPS5, MS4A14, MS4A3, MS4A4A, MS4A4E, MS4A6A, MS4A7, MSLN, MSN, MSRA,
MSRB1, MSRB2, MSX2, MT1F, MT1G, MT1M, MT2A, MTARC1, MTCL2, MTFR1L, MTM1, MTMR11, MTMR9, MTRR, MTSS1, MTUS1, MTX3, MUC13, MVP, MXD1, MYADM, MYCBP2, MYCL, MYL5, MYO1D,
MYO1F, MYO5A, MYOF, MYOZ2, MYT1, NAALADL2, NACC2, NADK2, NAIP, NAP1L5, NATD1, NAV3, NBPF10, NBPF14, NBPF19, NCALD, NCEH1, NCF1, NCF2, NCOA6, NCOR2, NCR3LG1, NCS1, NDFIP1, NDFIP2,
NDRG1, NDRG2, NECAB2, NECTIN2, NEDD4L, NEFH, NEK3, NEK6, NEK9, NF1, NFAM1, NFAT5, NFATC2, NFE2, NFIX, NFKBIZ, NHLRC2, NHSL2, NIBAN1, NIBAN2, NINJ1, NKAIN2, NKIRAS2, NKX3-1, NLRP12,
NLRP3, NME8, NOD2, NOMO1, NOMO2, NOTCH2, NOTCH2NLB, NPDC1, NPEPL1, NPHS2, NPIPA9, NPM2, NPTX2, NPTXR, NR2F2, NR6A1, NRBP2, NRG4, NRGN, NRIP3, NRP1, NRP2, NRROS, NSG1, NT5DC3,
NTM, NTS, NTSR1, NUDT12, NUDT19, NUTM2D, NWD1, NXF3, OAF, OCLN, OCRL, OCSTAMP, OGDHL, OLFML2A, OLFML2B, OLIG1, OLIG2, OLR1, ONECUT2, OPLAH, OR52K2, OR52W1, OSBP2, OSBPL1A, OSBPL5,
OSBPL6, OTUD7B, OTULINL, OTX1, OVOL1, P2RX4, P2RX5, P2RX7, P2RY12, P2RY13, P2RY2, P3H2, P3H4, P4HTM, PABPC1, PADI2, PADI4, PALM, PAQR5, PARD6G, PARM1, PARP8, PARVB, PARVG, PCBP2,
PCCA, PCDH12, PCDHB16, PCED1A, PCLO, PCNX1, PCNX2, PCSK6, PDE4B, PDGFA, PDIA5, PDLIM4, PDLIM5, PDXK, PDYN, PECAM1, PEPD, PERP, PEX5L, PEX6, PFKFB2, PFKFB3, PGAP1, PGPEP1, PHACTR2,
PHACTR3, PHF20L1, PHGR1, PHKA2, PHLDA1, PI15, PIGR, PIGZ, PIK3CB, PIK3R2, PIK3R5, PIK3R6, PILRA, PIP4P2, PITPNC1, PITPNM2, PIWIL4, PKN1, PKN2, PKP4, PLA2G4A, PLAC8, PLAG1, PLAGL1, PLAGL2,
PLAUR, PLB1, PLBD2, PLCB1, PLCB2, PLCD3, PLCG1, PLD3, PLEC, PLEK, PLEKHA8, PLEKHG4, PLEKHH3, PLEKHM3, PLOD3, PLPP4, PLPP6, PLPPR2, PLXDC2, PLXNA1, PLXNA2, PLXND1, PMPCB, PNMA2, PNMA6A,
PNPLA1, PODXL2, POM121, POM121C, POMGNT2, POMK, PON2, POU2F2, POU6F1, PPARGC1B, PPFIA2, PPFIBP2, PPM1L, PPP1R12B, PPP1R26, PPP1R3B, PPP1R3G, PPT2, PRAC2, PRAM1, PRDM11, PRDM8, PRICKLE1, PRICKLE3, PRKCA,
PRKCD, PRKCSH, PRKCZ, PRLR, PROK2, PRRG4, PRRT4, PRSS12, PRSS21, PRTN3, PRXL2A, PSMA8, PSTPIP1, PSTPIP2, PTAFR, PTGFRN, PTGS2, PTMS, PTPMT1, PTPN12, PTPN13, PTPN18, PTPN23, PTPRF, PTPRH,
PTPRJ, PTPRS, PTPRU, PURA, PVR, PXDN, PYGL, QSOX1, QTGAL, RAB11FIP1, RAB11FIP5, RAB27A, RAB3C, RAB3D, RAB3IL1, RAB42, RAB44, RAB7A, RAB7B, RAD51C, RAI14, RALGAPA1, RALGAPA2, RANBP17, RAP1A,
RAPGEF2, RAPH1, RASAL2, RASD2, RASGRF2, RASGRP4, RASSF4, RASSF8, RAVER2, RBKS, RBM47, RBPJ, RC3H1, RDH10, RECK, REL, RELT, REPS2, RET, RFLNB, RFX2, RGS18, RHEX, RHOBTB2, RHOC,
RHOG, RHOU, RIBC2, RILPL2, RIMOC1, RIN1, RIN3, RNASE3, RNASE6, RNASET2, RNF130, RNF157, RNF24, ROBO1, RPGR, RPH3AL, RPP25, RPS6KA2, RPS6KC1, RRAGB, RREB1, RRP12, RTL5, RTL8A, RTL8C,
RUNX1, RUSC2, RXFP2, RYK, S100A3, S100A6, SACK1H, SALL4, SASH1, SATB2, SBF2, SCD, SCD5, SCO2, SCUBE1, SDC4, SDHAF3, SDK1, SEC16A, SEL1L2, SELENON, SELPLG, SEMA3A, SEMA3C, SEMA4A,
SEMA4C, SEMA6B, SEPSECS, SEPTIN3, SEPTIN5, SERINC2, SERPINB2, SERPINB6, SERPINB8, SERPINE2, SERPINH1, SERTM2, SFMBT2, SGMS2, SH2B3, SH2D1A, SH2D4A, SH3BGRL2, SH3BP1, SH3BP2, SH3KBP1, SH3RF1, SHB, SHE, SHTN1,
SIGLEC12, SIGLEC14, SIL1, SIRPA, SIRPB1, SIRPB2, SIRPD, SKAP1, SKI, SLAMF9, SLC19A1, SLC19A2, SLC1A3, SLC20A2, SLC22A15, SLC22A4, SLC24A3, SLC25A13, SLC25A23, SLC25A27, SLC25A37, SLC25A40, SLC26A8, SLC2A10, SLC2A8,
SLC2A9, SLC35C1, SLC35F1, SLC35F3, SLC35G1, SLC36A1, SLC36A4, SLC37A2, SLC38A1, SLC38A12, SLC39A11, SLC45A3, SLC45A4, SLC47A1, SLC48A1, SLC49A3, SLC66A1, SLC6A8, SLC75A1, SLC7A1, SLC7A11, SLC7A8, SLC8A1, SLC8B1, SLC9A1,
SLC9A9, SLC9D1, SLCO4C1, SLFN13, SMAD6, SMC1B, SMIM10L2B, SMIM3, SMIM44, SMOX, SMPD1, SMPDL3A, SMURF1, SMYD3, SNAI3, SNX20, SNX27, SOCS2, SOCS4, SOD2, SOX7, SPACA6, SPART, SPATA13, SPATS2L,
SPECC1, SPEF2, SPI1, SPIDR, SPNS1, SPNS2, SPNS3, SPOCK1, SPTB, SQOR, SRCAP, SRD5A1, SRGAP2, SRGAP2C, SRGN, SRRM1, SRRM2, SRXN1, SSH1, SSH3, ST14, ST3GAL4, ST3GAL6, ST6GALNAC2, ST6GALNAC3,
ST8SIA6, STAC, STARD8, STEAP1, STEAP3, STING1, STMN3, STX11, STX16, STXBP1, STXBP5, STYXL1, SUCNR1, SULF2, SULT1A1, SUMF1, SVIP, SYNE1, SYNE3, SYNJ1, SYNPO2, SYT6, SYT9, SYTL1, SYTL3,
SYTL5, TACR1, TAF4B, TAL2, TANC2, TAS2R41, TBC1D1, TBC1D12, TBC1D15, TBC1D2, TBC1D2B, TBC1D8, TBC1D9, TBL1X, TBL2, TBX1, TBXAS1, TCEA3, TCEAL4, TDRD5, TDRD6, TDRD7, TDRD9, TEAD1, TEKT4,
TENM1, TENT4A, TENT5A, TESMIN, TET1, TET2, TEX2, TFDP2, TFPI2, TGFA, TGFB1, TGFBI, TGM3, TGM5, TGOLN2, THAP10, THBD, THBS1, THEM4, THEMIS2, THNSL2, THRA, THSD7A, TIPE3, TIRAP,
TJP3, TLE3, TLR2, TLR4, TMEM144, TMEM158, TMEM164, TMEM170B, TMEM181, TMEM54, TMEM63C, TMEM65, TMEM94, TMOD1, TMOD2, TMPPE, TMTC1, TMTC2, TNFAIP2, TNFAIP6, TNFRSF1A, TNFRSF1B, TNFRSF21, TNFSF13, TNFSF13B,
TNFSF14, TNIK, TNN, TNNT1, TNRC18, TNS1, TNS3, TOP1MT, TOR4A, TP53I11, TP53INP2, TPGS1, TPMT, TPRG1, TRAF3, TRAPPC9, TREM2, TREML2, TREML4, TRERF1, TRIM7, TRIM9, TRIQK, TRNP1, TRPA1,
TRPM4, TRPS1, TRRAP, TSC22D2, TSHZ3, TSKS, TSPAN14, TSPAN2, TSPEAR, TTC8, TTLL11, TTLL4, TTYH3, TUBB6, TUBE1, TUFT1, TWIST2, TXNRD3, TYRO3, UACA, UAP1L1, UBE2W, UBXN7, UBXN8, UGGT2,
ULK2, UNC13D, URB1, USB1, USP17L4, USP2, USP32, USP4, USP44, USP48, VANGL1, VASH1, VAT1, VCAN, VDR, VEGFA, VPS13B, VPS37A, VPS37C, VPS8, VSIG4, VSIR, VWA5A, VWDE, WASF3,
WDFY2, WDFY3, WDR11, WDR31, WDR49, WNT3, WNT5A, WWC1, WWC2, WWP1, XAGE1A, XDH, XK, XKR5, XPO4, XYLB, YOD1, YTHDC2, ZBED3, ZBED6, ZBTB38, ZBTB43, ZBTB46, ZBTB7A, ZBTB7C,
ZC3H3, ZDHHC3, ZEB2, ZFP41, ZFP57, ZFP90, ZFP92, ZG16B, ZHX3, ZKSCAN8, ZMIZ1, ZMYM2, ZNF133, ZNF239, ZNF311, ZNF367, ZNF385A, ZNF438, ZNF445, ZNF469, ZNF503, ZNF512B, ZNF514, ZNF516, ZNF532,
ZNF536, ZNF544, ZNF562, ZNF618, ZNF649, ZNF736, ZNF780B, ZNF804A, ZSCAN9, ZXDA, ZXDC
